Organism: Homo sapiens
Source: Harmonizome dataset CM4AI KOLF21J CRISPRi Gene Perturbation Atlas
Set type: gene perturbation
Association: gene-gene perturbation associations by differential expression of gene A following perturbation of gene B
Measurement: gene expression by RNA-seq

Increased expression (239):
CFAP99, MPEG1, SCN2B, ASPDH, CABP4, DCAF4L1, RAX, HES4, TBX15, AZGP1, CLEC19A, ROBO4, IYD, CHRND, NKX2-2, ATP13A5, ISM2, LBHD1, SYCP2, P2RY8, WEE2, NTRK2, CSRP3, FAM167A, TMEM191B,
SKOR2, SPDYE11, ABI3BP, SPINK14, IL2RG, BMP5, MRC1, OR4D9, HMX3, HIC1, SLC22A7, ACVRL1, CRX, SPP2, MUC5B, MEI1, NUGGC, GPR22, MYCT1, SPRR1B, CXCL1, GMFG, OR1L6, UBA7, FAM81B,
MAGEB2, LOC107986837, HTD2, DERPC, EIF2S3B, CES4A, GIPC3, C3AR1, ALX3, ADGRG3, SPI1, AMY1A, EPOP, LORICRIN, CFAP157, SPATA31G1, LY6S, KIF1C-AS1, C8orf90, SMIM45, MINDY4B, LY6L, CLEC20A, ODAPH, FREY1,
OR9G4, STX11, STARD6, OR10K2, RGS21, CLDN22, CLDN23, IL5, TMCO2, TMEM235, NR1I3, VSX2, ACE2, SOAT2, DLK1, KRT80, FIMP1, CEACAM6, OR6F1, TMPRSS3, PROX2, GC, DOK7, SELL, VSIG8,
NXPE1, RUFY4, CXCR5, ENTPD3, TBC1D10C, UGT2B11, CLEC4M, ODF1, CAGE1, P2RY13, IL19, SYNE3, HSD17B13, SCGB1A1, CMTM2, KRT13, ZNF366, IL17REL, FNDC1, FNDC8, NLRC3, OR13J1, TEKT5, PDZRN4, TYR,
C11orf42, SERPINB8, IL21, ADAM18, FKBP1C, GJC2, GOLGA8M, GCNT3, IGIP, GSC2, ANKRD20A1, LRRK2, ZFP92, TEX12, MORC1, TH, LSMEM1, GPR61, CD28, RAD9B, SNAI2, AHSG, SSX3, PF4V1, PADI1,
IFNK, TEX35, NNMT, SLC51B, IL32, AOC1, LPO, EBI3, SPDEF, AMIGO3, MNX1, IRX5, ICAM4, NLRP13, NLRP11, ZBED6, AQP1, CETP, FGF10, TBC1D26, MLC1, GHRH, CLCA4, MASP2, UPK1A,
DENND2A, RUNDC3A, ADPRHL1, LEF1, ITPRIPL2, NGRN, EPB41L4A, PLEKHG7, STMND1, ADAMTS20, GM2A, FMOD, SIPA1L1, ELP6, OSBPL2, TGIF1, GABRE, DCTN5, CLMN, NAP1L5, NSD1, ZBTB38, FHIP1A, PROC, PSMA5,
SPRR2F, XBP1, EEF1E1, BHLHA15, TMEM236, LRRN4, CACTIN, OSTC, OLIG1, ANKRD6, VAPA, AHSA1, ESPNL, BTRC, ANKRD29, AGK, AHCY, PON2, PTPRJ, QDPR, KCNMB3, TMEM41A, WDR62, NAA30, TRIM24,
CNOT6, CS, CHMP1B, KCNC1, NBPF11, SMIM20, PIM1, ZCCHC24, TNFRSF10A, RPAP1, VRK3, USP19, SHROOM2, REXO5

Decreased expression (104):
S100A2, SEMA4A, CCR6, CAMK2B, RAD21L1, ADAT3, CCDC154, CCDC159, ZNF98, LRRC8E, CXorf65, ADAM20, GALNT9, PDE7B, MYOM3, ATOH7, STOML1, RANBP3L, SCN4B, MSR1, ACP3, PCDHAC1, SPATA16, FGR, LHX2,
GLB1L2, CXCL2, CLDN14, FBXO46, CCDC60, HAPLN1, RFX4, CDC37, WDR83, CRLF2, ADAMTS18, TGM2, STAP2, PLEKHO2, TEDC1, SEC14L6, CTSZ, AP5B1, ARMC1, CPT1B, HTR7, FLAD1, MLLT11, TRAIP, SERAC1,
AFDN, H3-3B, PROSER1, ABCC6, PKD1L1, BMERB1, UBE2F, PAICS, PMP22, LRRC39, ROBO1, ARHGEF25, C11orf96, SCN7A, SMYD5, GPRC5C, GLIS2, PNMA1, NKX1-2, RFLNB, TMEM171, FASTK, ITGAL, CLCN1, RASGRP3,
NOXO1, OTOG, MOG, RSPH14, SLCO1B1, RBM46, ZNF565, ETS2, NFKB2, DERA, CDK18, MAP7D1, SPECC1L, ANKRD39, CNOT2, MOSPD3, TEX9, PLSCR2, PIGF, SLC36A1, CCDC169, APOBEC3C, MAP1B, TUBE1, RSU1,
SLC27A4, SNRNP40, HIF1AN, CCDC40

Gene list: PRMT9
protein arginine methyltransferase 9 (NCBI Entrez Gene Database, 90826)
